Organism: Mus musculus
Source: Enrichr library Gene Perturbations from GEO
Set type: genes differentially expressed after knockdown, knockout, mutation or overexpression of the named gene
Resource: http://www.ncbi.nlm.nih.gov/geo/

Up-regulated or higher (260):
Ppa1, Selenop, Clu, LOC100044627, Mrps6, Hnrnpf, Grn, Tagln, Glrx, Rps2, Tuba1a, Pcbp1, Cd9, Ywhaz, Prrx1, Slc38a1, Enc1, Washc5, Cct5, Vegfd, Acta2, Rps24, Cbr2, Hk2, Psmd6,
Mical1, Snrpe, Svil, Sfrp2, Slc12a7, Nrn1, Ppp4r2, Mxra8, Foxg1, Hmga2, GM3601, Nfil3, Selenok, Nae1, Pawr, Slc24a3, Kbtbd2, Eif3e, Tubb2b, Arl4c, C78339, Rpl23a, Ep300, Csrp2, 2310022B05Rik,
Itm2b, Slc7a2, Phb2, Sgk1, Adgrg6, Nme1, Myc, Cnn2, Gpc6, Plec, Egr1, Dcaf13, Myl9, Inppl1, Tgfb1i1, Gadd45g, Il33, Prss23, Sqle, Asah1, Tmsb10, Glud1, Uba3, Grb10, Rps23,
Tpm4, Cdc42ep3, Pltp, Cnksr3, Plac8, Cavin1, Pamr1, Antxr1, Dek, Ero1a, Pisd-ps1, Vdac2, Myh10, Sgce, Csrp1, Capn2, Tubb5, Rab38, Rap1b, Rpl19, Smyd2, Igfbp2, Emb, Raet1a, Sema3c,
Gm4076, Fmnl2, Pitrm1, Tpp1, Rbpj, Emc2, Cxcl12, Erdr1x, Cdh11, B2m, Slc12a2, Kdm3a, Ctnna1, Pcbp2, H3f5, Anapc5, Rpl31-ps17, Mrpl13, Ccdc68, Cfl1, Adamts1, Mob4, Tsc22d1, Rpl7, Adamts9,
Itm2c, Dusp4, Ddx39b, Oaf, Dpysl2, Rpl31-ps12, Ankrd50, Timm17a, Thsd7a, Kpna2, Clk1, F2r, Ank, Ptma, Tgif1, Cnbp, Fabp5, Snrnp27, Nexn, Pdcl3, Pdgfrb, Rnf44, Fzd5, Adamtsl3, Eef1e1,
Igfbp3, Wdr82, Pam, Ppia, Capza2, Srsf5, Col2a1, Emg1, Tacc2, Ddr2, Zyx, Vim, Col1a2, Efhd2, Hspd1, Enah, Arl5a, Gm12191, Rpl26, Hacd1, Tpm2, Vcl, Myl6, Chsy1, Sumo2,
Npm1, Gm13363, Col14a1, Ptms, Fat1, Mmp2, Rpl8, Gabarap, Nab2, Gm10335, C1ra, Cdh2, Cbx3, Ell2, Calm2, Bmp4, Ccn2, Hipk2, Stmn1, Higd1c, Plpp3, Akap12, Myo10, Rpl10a, Txndc5,
Marchf8, Asns, Nfkbia, Ackr3, 3110039M20Rik, Snai2, Bms1, Hnrnpu, Serpinb9, Lum, Nedd9, Glipr1, Col6a3, Actr3, Ccnyl1, Rbm45, Zfp36l2, Cav2, MARC2, Thbs1, Ehbp1, Sptan1, Tmem87a, Cd24a, Gsto1,
Id3, Tcp1, Lxn, Shisa4, Spcs3, Btf3, LOC630855, Neat1, Rcn3, Pla2g4a, Pdcd6, Clptm1l, Dkk3, Skap2, Angpt2, Tjp1, Rps5, Tmbim1, Lgals1, Foxa2, Olfml2b, Fn1, Gm8225, Gm5643, Ppp1r12a,
Hnrnpa0, C1s1, Rpl32, Ndnf, Ywhah, Rhob, Ube2e3, Prelp, Rpl37a, Pfn1

Down-regulated or lower (340):
1200015M12Rik, 1200016E24RIK, 2410004B18Rik, 3930401B19Rik, Acaa2, Adam9, Adh5, Afap1l2, Ahr, Akirin1, Akr1a1, Aldh1a1, Aldh2, Aldh3a1, Aldoa, Anapc13, Anp32b, Anxa3, Anxa5, Anxa8, Aplp1, Aqp1, Arhgef5, Arln, Bnc1,
Atp1b1, Atp5f1e, Atp5mj, Atp5mk, Atp5pb, Atp5pf, Atp6ap1, Atp6ap2, Atp6v1a, B4galt1, Bace2, BC029722, BC094435, Bcap31, Bex3, Bgn, Bicc1, Bltp2, Brd2, Bscl2, Bsg, C3, Ca9, Ccdc80, Ccnd1,
Ccng1, Cd200, Cdon, Cebpb, Cfh, Cisd1, Clic4, Cobll1, Col3a1, Col4a2, Col4a5, Col5a2, Col6a1, Col6a2, Cox19, Cox5a, Cox6a1, Cox6b1, Cox7a2, Cpt1a, Crip1, Crip2, Crtap, Cstb, Ctsd,
Ctsh, Ctsz, Cyb5a, Cyba, Cystm1, Dbi, Dcbld2, Dcn, Dnajb9, Dstn, Dynlt3, E430024C06RIK, Elobl, Endod1, Eno1b, Esd, Esyt2, Exosc9, Ezr, F11r, Fads1, Fam234a, Fbln2, Fgf18, Fis1,
Fos, Fxyd3, G6pdx, Gabarapl1, Gadd45a, Gas5, Gas6, Gclc, Gja1, Glrx5, Gm10221, Gm10709, GM19420, GM19558, Gm2a, Gm3150, Gm6788, Gm8203, Gng10, Gng12, Gpc4, Gpi1, Gpm6a, Gpx4, Gsn,
Gspt1, Gsta3, Gsta4, Gstm2, Gstm5, Gstp1, Gtf2b, H2-T11-ps, H2az1, H2bc4, H60a, Hacd4, Hacl2, Hmgn2-ps1, Hprt1, Hspa1a, Hspa1b, Htra1, Dap, Ifi27, Ifrd1, Igf1, Igfbp7, Inf2, Itpripl2,
Kank1, Klf4, Klf9, Krt19, Lamp2, Lamtor3, Laptm4b, Ldha, Lgals3, LOC100503055, LOC100504949, Lox, Lpl, Lratd2, Lrrn4, Lsm4, Ly6a, Malat1, Man1a, Map2k1, Mapk13, Mat2b, Mcl1, Mcts1, Mdh2,
Mettl9, Mgst1, Micos10, Mid1ip1, Mknk2, Mmadhc, Mmp3, Morf4l2, Moxd1, Mrfap1, Msln, Mt1, Mt2, Muc16, Myrf, Nbdy, Ndufa1, Ndufa13, Ndufa2, Ndufa8, Ndufb11, Ndufb7, Ndufc1, Ndufs5, Ndufs8,
Nfe2l2, Nherf1, Nop10, Npc2, Tec, Nupr1, Odc1, Olr1, Omd, Ostm1, P3h4, Pacsin2, Pcolce, Pdha1, Pdpn, Pgam1, Pgd, Pgk1, Pgrmc1, Phf10, Piezo1, Pir, Pkm, Plin2, Plod2,
Pmaip1, Pmepa1, Pnp, Polr2g, Polr2l, Ppib, Ppl, Prdx1, Prdx5, Prg4, Prss12, Psma4, Psma5, Psma7, Psmb4, Psmd14, Ptgis, Ptgs1, Pttg1, Qdpr, Rab9, Rars1, Rbbp7, Rbm20, Rbm3,
Rbms1, Rbp1, Rdh10, Reep5, Rhpn2, Rnf128, Rnf187, Rnh1, Romo1, Rpl11, Rpl14, Rpl17, Rpl34, Rpl36al, Rpl36a, Rplp0, Rps27l, Rps3a1, Rps7, Rps8, Rspo1, S100a10, S100a16, S100a4, S100a6, Samsn1,
Saraf, Sat1, Scap, Sdc4, Selenom, Serpinb2, Serpinb6b, Serpine1, Spp1, Shtn1, Slc16a1, Slc25a5, Slc39a8, Slc44a2, Slc48a1, Slc66a3, Slirp, Smdt1, Smpd3, Snhg8, Sparc, Spns2, Ssr3, Stk10, Stk26,
Stx7, Tceal9, Me1, Tdrp, Tfcp2l1, Thbd, Timp1, Timp3, Tinagl1, Tm4sf1, Tma7, Tmem147, Tmem160, Tmem176a, Tmem176b, Tmem45a, Tmem98, Trf, Trim17, Tspan8, Tuft1, Txn1, Ugt1a10, Upk1b, Upk3b,
Uprt, Uqcr11, Uqcrh, Vbp1, Vcp, Vgll3, Vti1b, Xpnpep1, Ypel2, Zc2hc1a, Zfas1, Zfp275, Zmat3, Znhit6

Gene set: Hey2 KO mouse GSE6526 sample 1509
Study: GSE6526
